# Causes Hypermethylation Reducing Tet GSE71401 1

Organism: Homo sapiens
Source: Enrichr library RNAseq Automatic GEO Signatures Human
Set type: genes differentially expressed between conditions of a GEO RNA-seq study

Up-regulated or higher (250):
AC090094.1, AC136612.1, ACAP1, ACP6, ACSS2, ADGRE2, AGPAT5, AK4, ALDOA, ALDOC, ALOX5AP, ANKZF1, ANO6, ANOS1, ARHGAP29, ARID2, ARID5A, ARLN, ARRDC4, ATP2B1, ATXN1, AZI2, B3GNT4, BAMBI, BCL6,
BNIP3, BNIP3L, BNIP3P1, C14orf132, C2orf72, C2orf81, C8orf58, CA9, CACNB4, CAV1, CAVIN1, CCDC107, CCL28, CCN5, CCNG2, CDCA7L, CITED2, CNNM2, CRYBG3, CSNK2A3, CSRP2, CTNNAL1, DAAM1, DAPK2, DARS1,
DDIT4, DDT, DEGS1, DEGS2, DENND3, DHCR7, DHX32, DHX40, DIPK2A, DNASE1, DPYSL2, DPYSL4, DSP, DTNA, DUSP10, ECE1, EGFR, EGLN1, EGLN3, ELF3, ELL2, ENO1, ERCC5, ERO1A, FAM117A,
FAM162A, FKBP15, FOXN3, FSCN1, FYN, GAD1, GALNT18, GAPDH, GBE1, GDF15, GJA1, GPI, GPR146, GPRC5A, GTF2IRD2, GYS1, HELZ, HERC3, HEY1, HK2, HLA-A, HLA-B, HLA-C, HLA-DRB1, IDI1,
IGFBP5, IKBIP, INSIG2, JAG2, JUND, KBTBD11-OT1, KCTD11, KDM3A, KIAA0513, KRT19, KRT19P1, LDHA, LDHAP3, LDHAP4, LDHAP7, LGALS8, LIMCH1, LMBRD2, LNPK, LOX, LOXL2, LPIN3, LRATD1, LRP1, MANBA,
MAP1B, MIF, MIX23, MLLT3, MPI, MTFP1, MVD, MXI1, MYO1E, NAMPTP1, NCKIPSD, NDRG1, NEBL, NIM1K, NPEPPS, NR3C1, NREP, NTRK2, NUDT18, OLFML2A, OXSM, P4HA1, P4HA2, PAIP2B, PAM,
PAPSS2, PAQR5, PCDH9, PCYT1B, PDGFB, PDK1, PDK3, PFKFB3, PFKFB4, PFKL, PFKP, PGAM1, PGK1, PGM1, PIAS2, PIGA, PKM, PLEKHA2, PLOD2, PLS3, PNRC1, POFUT4, POLR2H, PPFIA4, PPP1R3E,
PPP2R2A, PPP2R5B, PRDX2, PRELID2, PRKAA2, PTGS1, QSOX1, RBPJ, RCOR2, RDX, RIMKLA, RIMS4, RLF, RNF150, RNMT, RORA, RP11-552F3.12, RP11-61L23.2, RRAGD, RUNX1, S100A10, SAMTOR, SAP30, SAV1, SBK2,
SC5D, SCARB1, SCD, SCNN1B, SDAD1P1, SDK2, SEC61G, SETBP1, SFMBT2, SFXN3, SH3GL3, SH3PXD2A, SLC16A3, SLC6A6, SLCO4A1, SMAD9, SMYD2, SNTA1, SNTB1, SOX9, SPRY1, SRSF9, STARD4, STC1, STC2,
SYDE1, TANC2, TBC1D9B, TCAF2, TCP11L2, TES, TFRC, TMSB10, TNFAIP8, TNIP1, TPD52, TPI1, TUBA4A, VDAC1, VLDLR, WDR54, WSB1, WWC2, XPNPEP1, YEATS2, ZNF160, ZNF292, ZNF395, ZNF654, ZSWIM5

Down-regulated or lower (250):
PITX1, ABAT, CDC42SE1, SLC25A12, GNL3L, FDX2, TMEM50B, LRWD1, USP39, JTB, MRPL4, GNB4, FKBP4, ALOX15, PGAP6, RRP9, AC009060.1, NEK9, OAS3, ANXA6, NET1, CORO1B, S1PR3, MEST, GLDN,
GYG2, COL27A1, KIF12, MRPL41, MSX2, PLXND1, PDCD11, SPANXA1, PGAM5, DGAT2, GALNT10, AFG2A, ARPC1B, HIP1, MRPS34, HSPH1, GABRG2, SUOX, DUSP2, PGR, NOP2, PNPT1, ZC3HC1, RET, CEBPA,
CDC123, SOCS2, HYOU1, CDC25B, DPH2, TSPYL5, TTL, MRPL20, EBNA1BP2, ACY1, ATIC, RAB5IF, CCDC86, RP11-345J4.5, NOLC1, DCTPP1, PSME3, SCRIB, SYT12, ARSB, SLC26A2, CYP4F11, WWC1, SLC27A4, AL023875.1,
RRP7A, SEMA3F, ADISSP, CAD, SYNGR2, FAM86C1P, NAAA, ALDH4A1, NPIPB9, OGFOD1, TIMM50, MSTO1, FGFR4, RHOD, NIP7, LRTM2, SNX21, CNDP2, ARAP1, SLC48A1, GRIK4, CYCS, BCS1L, ZNHIT6, HSP90AA1,
POF1B, CCT5, CD22, WDR72, ALDH3A2, ATF7IP, HDAC1, POLR2K, DUXAP8, RAB6C, TTC38, MFAP3L, INSYN1, PSME2, POLE2, PER3, SPANXA2, PIK3R2, TGFB3, RRS1, HMBS, AC127070.1, HMOX2, TMEM229B, GPS1,
KITLG, CRELD2, SLC5A6, MAK16, PAXX, MRPL38, TOMM40, TOR3A, GALE, KIF1C, ABHD11, RBM24, BRINP3, SLC38A12, NHERF1, EMP2, S1PR5, CHAC2, ATP6V0A4, RWDD4, GSTM4, CEP41, BSCL2, ARMC6, SORD,
ITPK1, FLAD1, KCNH1, ATP6V0B, ACOT7, DUS1L, NOL6, TENT5C, LRPAP1, PITPNM3, NR2C2AP, CYP19A1, AIFM1, HSPA4, A4GALT, EXOSC4, POLR1G, ALDH1B1, ARHGEF26, PRLR, POLDIP2, PC, SLC9A2, AP1B1, LAD1,
GALNT6, ETNK2, RXYLT1, LTBP1, TACO1, COPS9, IFI30, UTP14A, PISD, WDR77, ALG8, RFK, ACSS1, TOR1A, WFS1, SELENBP1, SERPINB9, UTP20, RAB37, RUVBL1, COA7, DOK7, AUNIP, SLC1A2, DCXR,
POMGNT1, MGLL, PRAME, CKMT1B, SLC33A2, RP11-705C15.2, ZMPSTE24, IDH3A, SUSD2, UBB, PPP2R2C, PNO1, NDUFAF4, C11orf98, CHRM1, GYG1, IL27RA, RIPOR3, DENND2D, LY6E, VPS35L, NUP93, MICAL2, TP63, PDCD2L,
ZG16B, PLXDC2, EIF2B3, KALRN, TMC6, MYBBP1A, SLC2A10, C12orf56, SELENOP, MRPL58, ALG1L1P, EFS, CARD10, SLC24A3, FARSB, IGFBP4, THSD4, SUSD3, ANKRD34B, HSPB8, KLC2, MT-ND3, MRPL12, LSM10, ABCF2

Study: GSE71401
